Organism: Homo sapiens
Source: Harmonizome dataset LINCS L1000 CMAP Chemical Perturbation Consensus Signatures
Set type: small molecule perturbation
Association: gene-small molecule associations by differential expression of gene following small molecule perturbation
Measurement: gene expression by L1000 assay

Increased expression (255):
RSRC1, TEAD1, TMCO1, TMEM50A, TMEM106B, CLCN5, PPFIBP1, CXCL3, SUB1, TFAM, PPIE, KRAS, ZNF226, FAABTP, NME1, WSB1, UGCG, UROD, ABI3BP, TRAPPC3, HFE, ANXA7, GPR18, LINC00588, TMEM106C,
CXCL5, ZWINT, POLR1D, COX16, TSPAN5, MMP27, MPG, MRPS15, C1orf174, SIGLEC15, PARL, BUD31, ATG14, SNRPN, CUL5, STAG3L4, GRM6, LGALS3, DNAJB14, RACGAP1, EN2, ITM2B, TOP2A, CSRP2, KLHL29,
MAD2L1, RLIG1, KCNE4, AK5, TMBIM4, UNC5C, COX11, RABL3, WDR70, ZNHIT1, TPD52L2, VPS11, CSN3, H2AX, VDAC3, ZNF12, PRKG1, CENPU, BBX, CSN1S1, CDK1, TYMS, RAB40B, ECT2, PYROXD1,
CHST12, SH2D3C, TCP10L, ECI1, WASL, PROX1, LATS1, FOXN2, MXRA7, KAZN, CCDC30, DPM3, PPP2R3C, DYNC2LI1, NRIP3, ORC4, LPAR1, EYA1, LDLRAD4, COL8A2, ZNF362, RRAGB, ZFP30, S100A13, OGFOD3,
NME6, CPQ, OGG1, H1-0, HSD17B11, FOXI1, STMN1, PPP1R9A, NDUFB11, LZTFL1, GNG10, KRT31, ITGB3BP, RECQL, ZFPM2, ARL6IP5, TIPRL, CNGB3, YARS2, CDKN3, MTHFD2, HHIPL2, CLGN, CCNB2, GABRA6,
SLC5A4, ISL1, KRABD4, KCNJ3, ARPC1B, PSD3, LINC00339, HMMR, CCNB1IP1, FZD1, SEPHS2, AHR, UBXN6, FAM76A, RAB8A, AKR7A2, SSX1, EPPIN, INPP5B, SKP2, IFT52, AMPD3, COMMD8, ERI2, FLCN,
CACNB2, SCGB1D1, FAM204A, FBXL14, H2AC25, PNP, LYRM4, FBXO4, GOLT1B, BNIP3L, TECTA, ZNF136, SVEP1, SPATA6, CCNG2, TEX41, ZNF410, SDC1, TRIT1, CCL21, MRPL44, EDNRA, ANKMY2, LIFR, WRNIP1,
CYP7B1, BANK1, CRTAC1, COPS7A, EMID1, POLR2G, SUMO4, PYCR1, RELN, ARHGAP21, ST8SIA3, NTAQ1, PPP4C, CGA, PRPS1L1, CPNE1, PYHIN1, EXO5, AP1AR, SMURF2, NDUFA9, LRRC37A3, TCEAL1, C1D, ZNF148,
MRAP, RAB31, STAG2, TMX1, UBE2W, CXCL2, C1orf50, ZNF345, SLC25A30, ATP5MG, POP7, SRI, MMP1, CTSL, NMU, TRIM31, DENR, NUP54, AKAP10, MAGOHB, RAE1, SFI1, CRTAM, DNAJC28, KANSL2,
CADM3, AGTR1, VEZT, ASPSCR1, FRMPD4, DBR1, RALY, SRPK2, OR7E24, SURF1, ZNF430, MAGT1, POLR2C, AAK1, C1GALT1, CXCL6, MSTN, VRK1, CHIC2, GP5, TPM1, GAGE1, GRM5, ABHD18, TSNAX,
PAQR3, RFC4, FBXO5, NLGN1, SP4

Decreased expression (295):
RPS23, TNFAIP1, TRAPPC10, IQGAP1, RPL7A, AP3B1, SMARCC1, TYRO3, TET3, FAM222B, PAIP2B, JPT2, ZNF106, DOCK2, TGM2, EHBP1, RPS10, POGK, MDN1, PIP4K2B, FAM168B, TDP1, FAM20B, YIF1B, RPL27A,
PBX2P1, ACLY, PALMD, CYB5R2, WNT10B, GPR107, RPL41, MIEF1, PRDX6, DST, CTRL, ARID3A, MYO1D, OR7A10, UNC119B, CHST3, USP6NL, OPRK1, TPR, MTOR, SEC14L1, MBTPS1, RPS18, ALDH18A1, ZC3H13,
ZNF609, PDIA5, NOLC1, EIF5B, AVEN, TCF3, SEC63, MYL7, TCP11L1, RPL4, SSH1, LMO1, ATF7IP2, LIMK1, SLC26A2, CEACAM4, UPF2, ITSN1, MGAM, GYG2, MELTF, IK, MYO1E, CDK2, SIRPA,
KCNAB3, R3HDM1, PPRC1, SCRN1, RPL30, HNRNPAB, TADA2A, PMEPA1, HSP90AB1, SLC5A6, ALPP, PITPNA, ATAT1, PPP1R1A, ITPKB, PCNX1, VIL1, ERC2, RANBP2, NKX2-1, RPL32, MC1R, MACROH2A2, ARFGEF1, FKRP,
RPS4X, PDCD11, NOL6, ABCA6, PTH, TMEM164, CDC42BPA, PCBP1, PWP2, PLXNA3, GRB14, HUWE1, KRT76, APBB3, NFX1, BICD2, TRPM6, SPTAN1, ST6GAL1, RPL21, ATP2A2, RPAP1, CYB561, PIAS3, CBX6,
UBR5, RPL23A, FBXW11, ARHGEF15, CEP55, RPLP0, PSMD1, GRHPR, SIT1, MCCC2, ENTREP3, TRAM2, FHOD3, MS4A2, PRRC2C, WIZ, EPB41L4B, RAB3GAP2, NDUFS2, HLA-DOA, OR12D2, PITRM1, CRYBG2, RPS24, SARDH,
RPL39, CDV3, INSRR, WDR55, AQR, COL11A2, HSPA4, TULP4, RPL9, XRCC5, CFL1, RXRA, MALL, USP25, ECPAS, RBM34, FTO, WDR4, LIG3, TSPYL4, TRIM27, SRP14, SYNE2, EFNA1, GDPD2,
ITFG1, SYNE3, CELP, TBC1D1, ABI2, POLR3E, CDH12, ZNF215, CDK5R1, UGT2B17, CES1, SLC7A6, CYP2C19, GUCY2C, TESK1, VCP, NACA, RPS2, NCBP1, TNNC1, GLI1, RRP1, NOD2, SCMH1, IGFALS,
TAF6L, NIN, TREML2, BAHD1, C3orf36, ADAR, RPL31, PTPN14, C22orf46P, PEX2, MYH10, RRS1, PBX3, ACACA, MDFIC, TJP1, SLC18A2, GPR161, MDC1, GCGR, USP7, SLC25A28, DTX3, DHX38, DENND4B,
GRB10, UPF1, FANCE, STX2, BUB1B, DHX16, CCL22, DVL3, SART3, SLC22A8, RASSF2, SLC29A1, IL18BP, SEPTIN8, AGO2, LPP, ZBTB39, SOX2, KLC2, TNS4, FLNB, CCDC134, GHSR, LETM1, GJB5,
SFTPA2, PGAP1, RING1, ARAP2, IL9, GPATCH8, AICDA, COL4A2, GIGYF2, ZFAND5, ALDH3B1, FXYD3, POP1, HBE1, NOTCH3, XRCC6, SH3BP4, GSTA1, SLC36A1, PRRC2B, FCN3, DAPK1, AARS1, STEAP3, SNHG3,
FOXC2, AKAP13, PSMD7, MAN2A1, CASR, CELSR1, CTSZ, MTHFSD, DRD4, ZNF276, SLC35C1, SUPT6H, CLDN6, AFF1, SH3GL3, ECHDC1, MACF1, ATP2B4, NT5DC2, EEF1B2

Set: BRD-K01960204
